CPD002 PC3 24H-benzethonium chloride-10.0
Homo sapiens, Enrichr library LINCS L1000 Chem Pert

Set type: genes differentially expressed after treatment with a drug or compound
Resource: https://clue.io/

Up-regulated or higher (116):
ABCF2 ABR ACAN ACAP1 ADCYAP1 ADH5 ADRA2B AK2 ALDH1L1 ALDH3A2 ALDH4A1 ALG12 AMACR ANP32A AP1S1 AP2S1 APEH APOBEC3A APOBR APOE APOOL ARHGAP33 ARID4B ASRGL1 ATP2B1
AURKB AZGP1P1 BAZ2A BLOC1S1 BTF3P11 C2CD5 C5 CAPN10 CAV1 CAV2 CBLL1 CCL18 CCL25 CCNA2 CCT6A CDH3 CDHR1 CEP76 CFH CHMP4A CLN5 COL1A1 COL8A2 COMMD4 CPA4
CPD DBH DCAF10 DNAJB4 DNMT3L DPT DSC2 DSE EBNA1BP2 EN1 ENPEP EPOR ERAP1 ERLIN1 ETV2 FCGR2A FOXRED2 FRZB FSHR FUBP1 GREM2 GRHPR GTSE1 H3C3 H4C1
HESX1 HS2ST1 HSD17B11 IGF1R JPT2 JUN KCNK5 KCTD14 KIF2C LEPR MAIP1 MNAT1 MSX1 MTMR1 NOTCH1 NR0B1 PAX4 PCLAF PHKB PIN1P1 PLCE1 PPM1H PRKAG2 PRPH PTK2B
RSU1 SLC27A3 SNCA SRCAP TALDO1 TANC2 TBC1D31 TJAP1 TM4SF1 TNFAIP8 TRAPPC3 TRIM13 UBQLN2 UNC93B1 VIPAS39 ZWILCH

Down-regulated or lower (103):
SHLD2, ATP6V1D, HMOX1, AMH, MELK, LYRM1, COPZ2, HBB, AGK, RAB11B, ACTR5, HLF, NOP14-AS1, ARHGAP33, GRAMD4, CLEC7A, HMGCS1, ALOX12B, HEBP1, KIRREL1, COX5B, FLJ11292, EIF4EBP1, CRK, IKBKE,
IGFBP1, KNOP1, B4GALT7, EED, CCT3, EVA1B, ALOX12, HLTF, TMEM109, EPS8L2, ADAM5, GMIP, DTNB, C6orf47, DEGS1, PTPRC, TGFBR2, STAT5B, FNBP1, COX6A1, HSP90B1, IL13RA1, SLC35F6, NUP93, KIF18B,
GPX7, ATP6V1A, FOLH1, CCND3, KIF14, RRS1, BABAM2, KIFBP, ABCG1, APC2, CFLAR, DPY19L2P2, RPL39L, FLAD1, PRKACA, GART, DHRS9, GRN, CDK7, ACYP2, GDF2, CENPC, H2AC6, HLA-DMA, CATSPERZ,
DNPH1, HIF1AN, ADGRA2, GAPDH, FGF2, H2AC4, FKBP1A, LPGAT1, DNAJB6, HADHA, USP7, CNOT4, NTRK2, ASF1A, SLC35F2, ESRRA, GUCY1A2, CDC16, BCL6, NIPSNAP1, EIF5A, ARL1, PAICS, BCL3, CLINT1,
ANKRA2, DEPDC5, NR2E3
